Organism: Mus musculus
Source: Enrichr library HDSigDB Mouse 2021
Set type: gene signatures collected for Huntington's disease research
Resource: https://www.hdinhd.org/

Genes (1390):
Fbxo2, Serpinh1, Pom121, Fbln7, Gnai1, Pde8b, Arhgef3, Ctif, Mau2, Pkd1, Phf21b, Agfg2, Mgrn1, Cpeb4, Cradd, Comt, Mapk8ip3, Chst3, Tanc1, Slain1, Man2a1, Tpcn1, Nucb1, Pak2, Tpst1,
Myo15b, Tmem184b, Ift54, Slc12a7, Sap25, Kif26b, Xylt1, Fank1, Gab1, Prdm16, Gatad2b, Nrxn3, Anxa2, Ppp6r2, Slco3a1, Ehbp1, Pds5b, Egln1, Hpse2, Ugcg, Macf1, Abca1, Grid1, Stk32c, Msi2,
Abca7, Ppp2cb, Qrich2, Cdk13, Nop56, D2hgdh, Iqce, Lrig1, Man1c1, Abhd12, Exoc2, Ctnna1, Plod1, Egfr, Nek6, Dennd6b, Havcr2, Sh3bgrl2, Ndufa10, Pxdc1, Itch, Gsk3b, Atp6v0a2, Arhgef26, Pi4ka,
Xpo6, Jade2, Nfic, Cbx5, Mroh1, Cers6, Arhgef7, Trim16, Pdcd6, Dlec1, Cdh4, Spock3, Fosl2, Rcc1l, Itpr2, Lsm14a, Arid3b, Ptpre, Mark3, Cep250, Sesn1, Dip2b, Xpc, Smad9, Tecpr2,
Dlg4, Ruvbl2, Tmcc1, Rfx4, Atn1, Poln, Acsl3, Nwd1, Urb1, Fam53c, Tiam2, Taok3, Dlg2, Grip1, P2rx7, Pitpna, Palm, Rb1, Adarb1, Cryl1, Purb, Rin2, Mink1, Pde8a, Upf3a,
Plod2, Zc3h7b, Lipa, Psd2, Bcl2l13, Map7, Pptc7, Grk3, Elovl5, Cxxc5, Kat6a, Trappc10, Inpp5b, Zdhhc1, Hdlbp, Samtor, Dym, Radil, Ubxn2a, Blcap, Mboat7, Aven, Gripap1, Ift43, Rhpn2,
Zswim4, Syne2, Rnf24, Ap2a2, Cbx7, Ncoa7, Zmiz1, Map4k4, Csnk1g1, Serinc5, Prr14l, Nat8l, Rasa3, Klkb1, Agpat3, Mvb12b, Insr, Fam131a, Col6a1, Fam149a, Rhoq, Chchd2l2, Akap8l, Slc35e3, Kdm4c,
Rassf8, Slc25a29, Pfkfb3, Adamts17, Tcf7l1, Slc7a1, Nphp4, Hpcal1, Larp1b, Hp1bp3, Gga1, Msra, Kalrn, Npepps, Timp2, Rgl3, Prune2, Pou2af1, Nt5m, Btbd9, Ube2h, Sltm, Mbnl1, Dock10, Rad9a,
Prkn, Cds2, Ncoa1, Ppp2r5e, Aldh1l1, Ccdc85c, Arhgap1, Pced1a, Cflar, Armh4, Lrp5, Naa16, Asxl1, Enox1, Mras, Traf3, Rexo1, Gga3, Dcakd, Bcl9l, Tlk2, Fbxl17, Hdac4, Sf3b2, Zxdc,
Aff3, App, Napa, Gnas, Prrc2b, Stk11, Pank2, Exoc6b, Tm9sf4, mt-Atp8, Yy1, Mob3a, Celsr1, Tcf7l2, Aebp1, Odad4, Fmnl2, Pknox1, Cfap74, Pcsk4, Ppara, Clmn, Hacd2, Tfdp2, Ube2r2,
Cntnap4, Erbin, Cct4, Mob3b, Mphosph8, Camk2g, Pcdh9, Myof, Jdp2, Cpne2, Atrnl1, Hnrnph3, Kmt2a, mt-Atp6, Ak8, St3gal2, Lonrf2, Maml2, Sdk2, Numa1, Zeb2, Scaf4, Dip2a, Plcb4, Sart1,
Kif17, Akt2, Mapkapk2, Dtnb, Stx8, Tent4a, Gnb1, Lcor, Rabl6, Tprn, Ranbp3l, Robo1, Tm9sf3, Cntnap2, Syngap1, Sfi1, Npas2, Tmem38a, Lpin1, Zbtb4, Utp23, Ncam1, Plekhh1, Rab27a, Elf1,
Slc24a2, Galnt17, Ccnd3, Phf2, Ldlr, Dok5, Fabp6, Sacs, Kcnma1, Tcf12, Ppm1f, Slc44a1, Atxn10, Clip4, Tcf25, Ccnl2, Map2k7, Pip5k1b, Nexmif, Zswim5, Nebl, Cuedc1, Zbtb46, Abr, St8sia1,
Cdk19, Pxk, Macrod1, Rbbp4, Ttyh2, Swap70, Prr12, Auh, Sh3pxd2b, Ift140, Trim44, Inpp5a, Shc2, Arhgef4, Med12l, Alpk3, Eef1d, Arhgap39, Zdhhc3, Sppl2b, Ptp4a2, Nr6a1, Elavl1, Axin1, Pde1a,
Tmem245, Shank3, Dennd5b, Smg5, Ttyh1, Lmbr1, Dock1, Cep170, Hscb, Nucleolin, Samd12, Ncs1, Yap1, Col6a2, Tnxb, Atg4b, Stt3b, Itgb5, Arl6ip4, Auts2, Cacna2d1, Snrnp70, Aff1, Rfx2, Nfib,
Dnhd1, Plec, Otud7a, Odf2, Unk, Cap2, Lpp, Fam120b, Stk40, Rptor, Dock9, L3mbtl4, Hip1, Sema4d, Il16, Pitpnm2, Vopp1, Edil3, Chfr, Rrp12, Coq8b, Ppm1b, Sfxn5, Wdr44, Tnfrsf1a,
Ppard, Trim65, Bicdl1, Ano4, Dusp18, Casc3, Alkbh5, Dpysl2, Rxra, Trim8, Ttll9, Slc20a2, Dnajb1, Nrcam, Smim12, Myo5c, Specc1, Agap3, Rhbdd2, Foxk1, Sema6a, Sgk3, Pde4dip, Ubash3b, Zbtb8os,
Ccny, Ino80d, Xxylt1, Tsen15, Pnisr, Lepr, Adcy9, Megf8, Luc7l3, mt-Co2, Nedd4, Zcchc2, Usp36, Wdr5, Nedd4l, Emsy, Cul1, Iws1, Smad6, Ube2e2, Ramp1, Fbrsl1, Hspa1b, Pnck, Dnm2,
Eno2, Snx25, Bnip3l, Safb2, Ncoa6, Cers4, Khdrbs1, Hspb8, Abca2, Hsp90aa1, Nol4l, Appbp2, Foxo3, Lsmem1, Rgs12, Znrf3, Ago2, Rbm6, Pdzd4, Mxd4, Pskh1, Il1rapl1, Zcchc14, Fyn, Scaper,
Chst11, Smg1, Prkrip1, Cdk5rap2, Hspa4, Tbc1d8, Ripor3, Styxl1, Bcl7a, Samhd1, Ribc2, Arhgef11, Igsf9b, Nde1, Myh14, Irf3, Lgr4, Prkd2, Galns, Nfix, Mnt, Ago3, Dsel, Arih2, Maml1,
Znrf1, Ttc7b, Slc26a11, Ddrgk1, Mok, Tram2, Tcea3, Rai14, Mapkbp1, Atg4c, Ank3, Ube2k, Lyrm2, Dmpk, Leng8, Tbc1d22a, Arhgef17, Brf1, Prrc2c, Dpp7, Sqstm1, Urgcp, Ppil2, Tmem65, Kansl1,
Trrap, Cpsf7, Cd44, Por, Plxnb2, Prex1, Agtpbp1, Whrn, Rufy1, Ddx56, Klhl22, Bbx, Armh3, Ppp2r2d, Stard9, Map3k10, Brms1l, Unc5c, Pgpep1, Akap13, Fgfr1, Asap3, Castor2, Grik5, Rreb1,
Hemk1, Acin1, Gadd45b, Arnt2, Mib1, Acap3, Stip1, Klc1, Fam13b, Cdc14a, Igf2bp2, Mmp16, Myo18a, Rrp7a, Stat3, Capn2, Cpt1a, Elf2, mt-Nd3, Huwe1, Ankrd24, Prdm15, Cpxm2, Bmpr1a, Cyp39a1,
Pnpla7, Arhgef40, Zfp957, Nucks1, Slc13a3, Tmem144, Camsap2, Cul4a, Stard3, Fam50a, Smad1, Pi4kb, Gigyf2, Rarg, Csnk1g2, Apold1, mt-Nd4, Gpt2, Sox12, Tshz1, Acly, Eps8l2, Gak, Ssh2, Ptk2,
Ppcdc, Frmd5, Zdhhc14, Rabep2, Stau2, R3hdm2, Fnbp1, Srgap3, Ncor1, Rilpl1, Kdm2b, Otud7b, Rab31, Wwox, Gnao1, Cdk18, Itih5, Baiap2, Taf4, Lrp1, Ppp2r5a, Pdpr, Smarca2, Itsn1, Rbm10,
Synj2, Ccdc57, Setd3, Narf, Tbcd, Khsrp, Zer1, Rbm33, Raly, Acsl1, Ndufv3, P4ha1, Vav2, Arhgap17, Rnf215, Dffa, Pacs1, Arfgef3, Akap8, Rnf4, Pde4b, Taf3, Dido1, Nfasc, Hspa1a,
Sema4b, Mark2, Fbxo42, Mrps6, Actn4, Dpyd, Slc6a9, Glis3, Kank1, Aebp2, Srpk2, Gpr135, Dhrs3, Camsap1, Fam227a, Ptprg, Hdac5, Rab3ip, Cyth1, Chd4, Ier5l, Sulf2, Pou3f3, Ash1l, Hagh,
Usp32, Morn1, Wwp1, Ncor2, Celf2, Kat8, Nav2, Larp1, Gfpt2, Pip5k1c, Tesk2, Rilpl2, Pknox2, Cdkl3, Ninl, Lrch4, Klc4, Trap1, Lrsam1, Rai1, Cntn2, Fermt2, Arap2, Kank2, Cdkl1,
Ascc1, Cadm2, Iqcn, Adgrl2, Taok2, Adam10, Eml2, Pcnt, Fam20c, Ube4b, Usp43, Adgra3, Pds5a, Gramd1a, Kmt2c, Ntm, Klhl29, Dnajb2, Prpf40b, Myo9b, Bcas2, Grb10, Mrc2, Ogdh, Ttbk2,
Anapc16, Ergic1, Tenm3, Opcml, Clec16a, Galnt2, Uspl1, Smarca4, Gtf2ird1, Pde1c, Nelfa, Adgrb3, mt-Nd4l, Ubtd1, Shank2, Itfg2, Iqgap1, Usp48, mt-Nd1, Ranbp3, Ttc34, Hs6st1, Aak1, Phlpp1, Atg7,
Ust, Yipf4, Brd3, Slc27a1, Map2k2, Lig1, Prmt2, Kif1a, Casz1, Zdhhc15, Sptbn1, Sipa1l3, Prkar2a, Arvcf, Glyr1, Ahnak, Slc22a23, Spire1, Brd4, Tnrc18, Lingo1, Ano10, Ctbp2, Hnrnpf, Frmd4b,
Rab12, Ikbkb, Ankk1, Ubr3, Prkcz, Maea, Asap2, Csnk1d, Zbtb7c, Dnajb6, Cnot12, Nme9, Ate1, Entpd4, Aptx, Sympk, Mrpl23, Sorcs2, Baz2a, Lss, Lrrc23, Slc38a2, Igf2r, Akt3, Dnajc6,
Hnrnpu, Ypel2, Mical3, Zfhx2, Cdc14b, Mavs, Ctbp1, Bicral, Cc2d1a, Smpd4, Dok6, Btbd19, Ttll11, Hspb1, Astn2, Wnk1, Dnaaf1, Nacc2, Spag16, Katnal2, Sh3gl1, Bcl6, Fkbp15, Plcb1, Evc2,
Tgfb1, Mgat1, Asph, Ppm1h, Nploc4, Mfsd11, Abcd4, Tmem164, Mobp, Rere, Sh3bgr, Crtc1, Cfap99, Slc30a10, Pabpn1, Crebbp, Dot1l, Gys1, Cep112, Ppp1r15a, Slc25a18, Hectd2, mt-Co1, Dpf3, Rnf10,
Schip1, Ptprf, Vps13d, Dync1h1, Chst15, Usp13, Ralgps1, Traf2, Zdhhc11, Farp1, Cux1, Mllt6, Plcxd3, Vti1a, Samd1, Pgap1, Ccdc62, Cmip, Dhrsx, Aspscr1, Btbd2, Tcp11l2, Crispld1, Pdgfa, Ptdss2,
Dyrk1a, Stard13, Rbm25, Dab2ip, Retreg1, Kif1c, Dhfr, Zfat, Wdr86, Cgnl1, Rgma, Sntb2, Triobp, Map3k3, Dnmt3a, Ehmt1, Ldlrad3, Sptlc1, Mosmo, Dnah1, Pus7, Gpr137c, Ywhag, Stx3, Zranb1,
Prkce, Dscaml1, Usp54, Odad3, Cnnm2, Bcar1, Prdm2, Dennd1a, Ahnak2, Tom1l2, Dst, Pla2g4c, Zbtb16, Fam193a, Ranbp10, Tmem143, Fkrp, Srebf2, Tcof1, Deaf1, Arglu1, Lmna, Gga2, Zhx2, Ppa2,
Gigyf1, Polr2f, Larp4, Tecr, Cttn, Fryl, Mthfd1l, Baz1b, Zfp90, Mad1l1, Cdc42bpb, Crb2, Ube2g1, Ap3d1, Phyhd1, Fbxw4, H6pd, Orai2, Ahcyl2, Slc39a14, Flii, Ssh1, Ccdc40, Tceanc2, Hsd17b14,
Ints6, Itga3, Ptpra, Ptpa, Pla2g6, Cntn1, Tgoln2, Nr1h3, Tiam1, Usp42, Smarcc2, Lrch3, Cpeb3, Ensa, Pfkfb4, Mdga2, P4ha2, Rab3gap1, Rbm28, Slc39a11, Psph, Col19a1, Dnah10, Osbpl1a, Banp,
Plcl1, Camk2d, Mknk2, Plxnb1, Calcoco2, Aatk, Uvrag, Mark1, Slc7a11, Add1, Ebf4, Mapt, Arhgef10l, Cask, Ube3c, Ahdc1, Arhgap26, Agap1, Ttc3, Spaca6, Ppp6r3, Bcr, Bag3, Bcl2l1, Slc12a9,
Jun, Gtpbp6, Armc9, Gfap, Kdm6b, Plekha7, Rrbp1, Herc2, Atf1, Tmem63a, Bsdc1, Pgs1, Ing5, Eif3k, Fntb, Trak1, Dixdc1, Pdpk1, Luc7l, Nxn, Wdr45b, Terf2ip, Pacs2, Mprip, Mdm4,
Dock11, Mtus1, Pip4k2a, Lama3, Asap1, Mtch1, Stox2, Gsn, Fbxl18, Pfkfb2, Arhgap35, Snx9, Kdm2a, Ago1, Large1, mt-Nd5, Plxna4, Plekhg3, Capzb, Myo1c, Pex5l, Plcg2, Zbtb7a, Paxbp1, Rab40c,
Tbc1d16, Clic5, Bri3, Nfatc3, Ptch2, Mcph1, Mtcl2, Gas7, Fam168a, Ube2j2, Mertk, Irs2, Itpk1, Dscam, Glg1, Baz2b, Ccdc180, Clip2, Slc38a10, Kmt5c, Boc, Ap1b1, Rnf169, Cwc25, N4bp2l1,
Apbb2, Efr3b, Vrk3, Numbl, Syt17, Tfap2e, Crk, Mob4, Ptov1, Alcam, Grk4, Hook2, Sphk2, Pias4, Vps53, Ptprj, Ep400, Eef2k, Naa35, Elmo1, Adam9, Satb2, Pfkl, Smurf1, Brd2,
Phf20, Ptk7, Dock7, Lrp2, Dazap1, Slc5a11, Epn2, Med16, Actn1, Ctcf, Pura, Iqsec1, Pdxk, Hdac7, Tubgcp3, Eif4g1, Proca1, Cmtm4, Ubc, Spen, Acacb, Eps15l1, Cecr2, Bcat2, Gse1,
Dcaf5, mt-Nd2, Ppfia1, Brsk1, Cobl, Acot11, Tbc1d12, Taf15, Flot2, Tpm2, Atp8b2, Gatad2a, Msi1, Lmtk3, N4bp2l2, Smg9, Tab1, Kif13a, Tsc22d1, Cttnbp2, Anln, Clcn7, Foxn3, Ctnna3, Vps8,
Kcnip3, Ankrd11, Rcl1, Wipf2, Slc12a2, Ndst1, Ripor1, Tcaim, Cchcr1, Naglu, Zbtb1, Chst5, Gatd1, Hipk2, Zfyve9, Inpp4a, Bdp1, Mbp, Spsb1, Irf2, Nsun6, Myh9, Rnf216, Ogg1, Cpeb1,
Chd6, Zc3h18, Atm, Tbx6, Pkp4, Pcsk7, Arhgef1, Sfmbt2, Pdzrn3, Gls, Rab11fip3, Micall2, Rps6ka3, Chchd6, Esr1, Ulk1, Snd1, Hspa12a, Bcl2, Atp1b3, Sufu, Dip2c, Shc3, Pmm2, Fcho2,
Dusp22, Nmt1, Usp6nl, Klhl25, Plod3, Rftn2, Plxdc2, Gabbr1, Chdh, Ptprs, Srcin1, Sipa1l1, Pgk1, Pgm2l1, Ropn1l, Cdh23, Clasrp, Cyp20a1, Dnase1, Bace2, Srrm2, Golga3, Eri3, Slc26a3, Pacsin2,
Mast3, Nemf, Med13, Trim56, Washc1, Lrrn1, Polr3h, Ephx1, Adam17, Myo5b, Loxl1, Csmd1, Amer2, Tango6, Sem1, Srgap2, Sgsm1, Lyrm4, Tango2, Chd2, Dnajc5, Abcc1, Mrpl3, Cyfip1, Cfap46,
Pdk3, Kansl1l, Errfi1, Nfatc1, Tkt, Pcsk6, Atxn7l1, Nsd2, Lrrfip2, Wac, Synm, Sdccag8, Arhgap21, Phf21a, Carmil1, Arhgef12, Crim1, Fto, Wdfy1, Fam193b, Rps6ka2, Catsperb, Prkd1, Megf10, Arid3a,
Trio, Rpl37a, Spats2, Kndc1, mt-Co3, Dgkd, St18, Cnot6l, Msl2, Lhfpl2, Clasp1, Fos, Gng7, Arfgef2, Ski, Anxa11, Slc27a6, Chsy1, Nprl3, Ubtf, Zfand3, Med25, Rasgef1b, Ccdc85a, Rnf220,
Cnot3, Spp1, Dnm3, Mllt10, Kdm4b, Sugp2, Adgrl3, Ror2, Tnrc6b, Rspo4, Llgl2, Atp2b2, Hic2, Nfatc2ip, Kif1b, Mmp14, Ddr2, Cdr2, Lhpp, Rcc1, Tnrc6a, Gipr, Ppl, Zic1, Lama1,
Map1b, Ptges3, Tcf24, Qdpr, Camkmt, Ccdc59, Frmd8, Hspa4l, Rapgef1, Fbxl19, Scin, Mark4, Pfkp, Ddx46, Camta1, Tshz2, Dcun1d4, Clip1, Cerk, Notch1, Clk1, Col27a1, Smarcc1, Cubn, Slc1a2,
Limd1, Nav1, Gtf3c1, Sort1, Dennd5a, Rnf6, Stag1, Chic1, Arid1a, Arhgap23, Rangap1, Nufip2, Mthfs, Map4, Foxk2, Gprc5b, Ubb, Fbh1, Osbp2, Lyst, Hsp90ab1, Pnpla6, Tcf3, Srebf1, Tpcn2,
Gab2, Map3k14, Chmp6, Ube2d3, Lrrc4b, Sorbs1, Plekhm1, Map4k5, Abhd3, Adgrl1, Tpm1, Ercc6l2, Trappc9, Eif2ak3, Clic4

Set: Genes Up-Regulated In Ciliated Ependymal Cells Of HD Patients Vs Control PMID32681824
Study: PMID:32681824
